# CRCGN011_HEPG2_24H:B24

Organism: Homo sapiens
Source: Harmonizome dataset Carcinogenome Chemical Perturbation Carcinogenicity Signatures
Set type: small molecule perturbation
Association: gene-small molecule perturbation associations by differential expression of gene following small molecule perturbation
Measurement: gene expression by L1000 assay

gemfibrozil 1.26 um perturbation at 24 h in HEPG2 (Carcinogenome)

Increased expression (37):
PLCB3, ABCC5, PPP1R13B, TLR4, PPARG, ZNF589, NUDT9, INPP4B, SNAP25, PLSCR1, ATP11B, TIAM1, WDTC1, P4HTM, CHMP6, ADAT1, SMAD3, FASTKD5, IKZF1, PYCR1, PDGFRA, RGS7, RNLS, DIPK1A, SNX2,
ARSJ, POLE2, MAP1LC3C, TSPAN6, COQ8A, NAA15, CSF2RB, DNAH9, ATP4B, EREG, NAP1L3, CHST7

Decreased expression (31):
PLK1, LOC124907782, DNAJA3, TARBP1, ST6GALNAC2, ADI1, TWF2, GNAS, PCNA, HMGCS1, USP6NL, LSM5, TBCC, SLC25A13, NPDC1, RBM15B, DBN1, ITGB1BP1, MAP4K4, AZGP1, UBFD1, BHMT2, SUPV3L1, NVL, CYTL1,
GDF15, SNRPG, H1-4, WNT6, PARP1, RNF25
